Silenced gene: YJU2B
Species: Homo sapiens
Database: CM4AI KOLF21J CRISPRi Gene Perturbation Atlas, Harmonizome

Up-regulated genes (210):
SLC25A2, IFIT1B, LRTM2, OGDHL, MYO16, AP3M1, CPO, SPMAP2L, FGR, GABRD, PITX3, AQP7, WNT2, CLCNKB, SCNN1D, SERINC3, TMPRSS15, ARL5C, EHBP1L1, ALPK2, CALCR, CSTA, C11orf91, GOLGA7, NAV3,
LOXHD1, ERVV-2, GPAT2, GYPB, SLC45A2, FGF6, MLANA, LAMB4, CYP8B1, GREM2, KLF10, GPX5, TIMM21, CRYBB3, FRG2C, C6orf118, AJM1, MSC, FITM1, CRLF1, AMHR2, SRMS, C10orf90, ACER1, BRICD5,
NPIPB15, TEX48, AZGP1, LOC124904542, SNAP47, CBY2, TSKS, DSG1, BSND, OR2AJ1, CNTN6, INHBC, DDX24, C20orf202, RASA4, GIMAP4, BSX, IBSP, MZB1, SLC26A1, HBA2, CWC15, RSPH10B2, FGD5, TH,
EDARADD, CDHR5, ATPAF2, RNF148, BDKRB1, ITCH, TPH1, DEFB131B, PRSS37, FGF18, TRPV5, C20orf204, HMGCLL1, TAC1, TACR2, NANOS3, BTNL9, BCAR3, NOS2, NME5, CSNK2A2IP, DBN1, ACRBP, OR51B5, MPL,
TNFRSF19, CCDC51, DMRTC1, KCNK4, GET1, SEPTIN12, TEKT5, MEGF6, LDHC, TBX22, CHCHD1, UGT1A8, CBLIF, ACER3, POLR2G, TDRD1, GLYATL1B, SPATA31H1, GLI1, CIMAP1D, RGPD4, OLIG2, NLRP4, TNFSF15, NHERF4,
ADIRF, HRH4, FAM90A26, RHBDD1, OSBPL8, FNDC8, TLR8, PRSS33, MRPS31, SH2D6, KRT17, FAM229A, HRCT1, SNAPC5, TUBB1, MEIG1, H3-7, SMIM47, OTOP2, DHRS9, BPIFC, GSTA1, GGA2, SLC10A5, DRD3,
STMN4, TM4SF1, TASOR2, POU4F1, NHLRC4, SERTM1, PSMA8, TENM2, ZC3H12D, C22orf42, BRDT, SNRPE, ACADL, DHX30, OR9Q1, TOR1A, SULT2A1, SLC25A31, PAG1, RGS11, TMEM225B, TRAP1, MAPK11, TXNL4A, DUSP29,
SFTPB, PCID2, SIRPB2, MAP3K7CL, DAND5, KBTBD6, OR2J2, MMEL1, TPPP, TEX29, COL9A2, TEX35, SLC22A10, THSD8, APOBEC3A, MOBP, GBX2, LPAR5, CADPS2, CREB1, S100G, TBC1D23, CIMIP5, GAGE10, A1CF,
SPMAP2, MAGEB1, KCNA7, OAF, CDH5, CAPN9, GEMIN2, C9orf152, TTBK1, NTN5
